# Lopinavir_NCI-H596

Organism: Homo sapiens
Source: Harmonizome dataset Tahoe Therapeutics Tahoe 100M Perturbation Atlas
Set type: drug perturbation
Association: gene-drug perturbation associations by differential expression of gene following drug perturbation
Measurement: gene expression by RNA-seq

Lopinavir perturbation in NCI-H596 cell line (Tahoe Therapeutics)

Increased expression (100):
PPP1R15A, RPL19, KTN1, FAT1, RPS3, HNRNPA2B1, RPS20, NAP1L1, NPM1, RPL26, PTMA, GLG1, RPLP1, PEG10, MSI2, MAP4K3, GDNF, ARRDC3, SMC5, RPS19, RAB1A, CTBP2, MYH9, TPI1, YWHAZ,
SIK3, ERRFI1, DST, AHNAK, CXCL8, NKD1, SET, VIM, HSPA5, UBE2E1, FNIP1, APLP2, TRIO, TCF7L2, RPS24, SPTBN1, EIF4A1, PPP6R3, CAPZA2, RPS6, CRY1, EIF3L, DLG1, UBE2E2, AFF4,
KANSL1, GGNBP2, HELZ, RPS27A, TFG, ZFR, MARCHF6, ABI1, NCOA3, SEPTIN7, RPL23, MGAT5, VPS13B, HSP90B1, ANKRD10, PATJ, HSP90AA1, CNOT2, UBA6, CDK6, H3-3B, HSP90AB1, RBM39, YME1L1, AKAP12,
ZFHX3, MBD5, RPS8, ITGA6, EEF2, NUCKS1, CANX, FAM13A, MMAB, UBE2D3, GPRC5A, ZNF207, SYNCRIP, DYNC1H1, HNRNPA1, MED13L, BRD4, RPL35A, FNDC3B, XRN2, TNPO1, APP, REV3L, WDR26, RPL13A

Decreased expression (100):
FN1, IMMP2L, NDRG1, IGFBP5, AGAP1, LRP1B, PDE4D, MAML3, PALM2AKAP2, PGK1, HERC4, PTGS2, NPAS2, ITGB1, BRIP1, SEMA3A, PARD3, GPC6, TSC22D2, ABL2, CHD9, OGA, ASPH, SBF2, NSMCE2,
LAMB3, FLNB, LDHA, GIGYF2, SRPK2, UBR5, MYO1E, DCBLD2, KDM5B, IGFBP3, ERC2, PSD3, OXR1, LMO7, PDLIM5, P4HA1, PITPNC1, ASAP1, SPAG9, KMT2E, SLC38A2, EGFR, PTPN1, EHBP1, S100A10,
RNF145, RPL12, GAPDH, PDE10A, RAB6A, ANXA2, GMDS, SLTM, HNRNPH1, MON2, KCNMA1, ACTG1, ZFAND3, JMJD1C, RBPJ, ERO1A, MACF1, IFIT2, DOCK5, RBM25, NIPBL, NPEPPS, MKLN1, ATP2B1, ENO1,
MEF2A, ZSWIM6, IGF2BP2, TMSB10, COPA, ARID4B, STC1, CTNNA1, ELL2, LRRFIP1, KMT2C, RAD51B, RPLP0, PPP2R2A, ROCK1, CD55, ENAH, BRWD1, PRELID2, AKAP13, LOC112694756, BHLHE40, PLOD2, FOXO1, THSD4
